Organism: Mus musculus
Source: Enrichr library RNAseq Automatic GEO Signatures Mouse
Set type: genes differentially expressed between conditions of a GEO RNA-seq study

Up-regulated or higher (250):
A630001G21Rik, Aaas, Adamts14, Aff3, Akr1e1, Aldh2, Aldh3a1, Ap1g2, Apoo-ps, Aqp1, Armcx3, Arpc1a, Atp5mf, BC051019, Bex1, Birc3, Bud31, Ca14, Ccdc112, Ccdc178, Ccdc62, Cd209c, Cd38, Cdc42se1, Cdk14,
Cep126, Cers2, Chd7, Cmpk2, Cnpy4, Col6a2, Commd2, Cops6, Copz1, Cox19, Cpsf4, Csn3, Cst3, Cyb561, Cyp4b1, Cyth3, Decr1, Dnaaf5, Dok7, Eif2a, Eif2ak1, Eml2, Emp3, Entpd2, Epha7,
Erhrt-ps, Fads6, Fam13b, Fam169a, Fam220a, Fbp2, Fgf10, Fis1, Fndc3c1, Foxk1, Fsip1, Gabpb2, Gata2, Gfod1, Gli1, Gm10132, Gm10284, Gm10327, GM10718, Gm11560, Gm11992, Gm12168, Gm12286, Gm12366, Gm12751,
Gm13464, Gm13864, Gm13988, Gm14150, Gm14165, Gm14416, Gm14681, Gm15501, Gm15750, Gm17538, Gm20768, Gm21182, Gm2546, Gm2574, Gm28900, Gm29667, Gm4294, Gm4332, Gm44578, Gm4795, Gm5069, Gm5138, Gm5576, Gm5637, Gm5931,
Gm6158, Gm6254, Gm6560, Gm7299, Gm7589, Gm7783, Gm9392, Gm9726, Gm9816, Gm9964, Gnai1, Gpc6, Gtf3a, Gvin-ps3, Hapln4, Hmgb1-ps3, Hnf4g, Ifi44, Ifitm3, Ift22, Iqce, Bri3, Kdelr2, Kmt2d, Krt79,
Letmd1, Lhpp, Lin28b, Lmtk2, Lrch2, Lrp2, Mad1l1, Man1a, Mapk8ip1, Mb21d2, Mcl1, Mcm7, Mospd3, Moxd1, Mrpl9, Ms4a4d, Mtif3, Naip2, Naip6, Nol4, Nos1, Oas1a, Oas1g, Oaz3, Oprk1,
Otud7b, Pabpc4l, Papss2, Pate14, Pcolce, Pdap1, Peli2, Pgk1-rs7, Phf19, Pip5k1b, Plekhg4, Pmel, Pogz, Polr3c, Pou2f2, Ppm1e, Ppp4r4, Prkch, Prokr1, Prox1, Prpf3, Ptcd1, Ptgfrn, Pura, Rac1,
Ramp3, Rgs20, Rnf216, RP23-61O11.12, RP23-74O12.6, Rpl30-ps10, Rpl36a-ps3, Rpl5, Rprd2, Rps15a-ps7, Rps27rt, Rps3a2, Rps6ka6, Rsad2, Rundc3b, S100a4, Sec16b, Serp1, Serpine3, Sgcb, Shfl, Siah2, Slc25a48, Slc2a9, Slc39a8,
Slc4a4, Slc6a17, Slc7a1, Smarca1, Snx27, Snx8, Sod3, Sp100, Sp110, Sp140, Spats1, Spire2, Stxbp6, Syn1, Taf6, Tanc2, Tbc1d30, Tbc1d8, Tbkbp1, Tdrkh, Tek, Tenm3, Tent5d, Tmem158, Tmsb10b,
Tnfrsf22, Tox, Trim30a, Trim56, Trip6, Trrap, Tspan7, Tusc1, Txnip, Usp11, Usp42, Vps72, Wipi2, Zan, Zdhhc2, Zfand2a, Zfp113, Zfp385a, Zfp655, Zfp687, Zfp979, Zfp982, Zfp985, Zkscan5, Znhit1

Down-regulated or lower (250):
2810021J22Rik, Abhd6, Acta2, Adamts1, Adgra2, Adgre5, Aim2, Aldh1a1, Amigo2, Ank, Ankrd17, Ankrd44, Antxr1, Apobr, Arfgef3, Arhgap31, Arhgef16, Atoh8, B4galt4, Bahcc1, Bend5, Camk1d, Camsap3, Ccdc141, Ccdc198,
Ccdc80, Ccnjl, Ccser1, Cdh1, Celsr1, Cenpc1, Cep135, Cers6, Chdh, Chst15, Clcn1, Cldn1, Cldn3, Cldn7, Clock, Cnksr1, Col4a1, Col4a2, Col4a3, Col4a4, Cracd, Cyfip2, Cyp4a12b, Dck, Ddx3y,
Dkk3, Dll1, Dmd, Dnaja4, Dok4, Dpysl5, Dysf, Efhd1, Enox2, Epb41l4b, Epcam, Esrp1, Exoc1, Fam120b, Fam167a, Fat4, Fbln1, Fbln5, Fbxo17, Fgf13, Fhit, Fign, Frmd4b, Fstl1, Rufy3,
G3bp2, Gatm, Gimap9, Gipc2, Gjb2, Glipr1, Glt1d1, Gm10286, GM10974, Gm12918, Gm14403, Gm16181, Gm20532, Gm28035, Gm28047, Gm28539, Gm6166, Gm6206, Gnpda2, Grhl2, Grsf1, Gspt2, Gvin-ps4, Gxylt2, H2ac10,
H2bc4, Hacd4, Heg1, Hipk2, Hsd3b7, Id4, Ifnlr1, Ift70a1, Igfbp2, Igfbp5, Il17rb, Il18r1, Irak2, Jph2, Kctd15, Klhl23, Krt8, Lama3, Lcn2, Limch1, Lims2, Ltbp3, Ltbp4, Ltk, Macroh2a2,
Mageh1, Mal, Mamld1, Map3k7cl, Pcm1, Mgp, Mki67, Mks1, Mlf1, Mmp16, Mob1b, Morc4, Mrc2, Msrb3, Mvb12b, Mycn, Myl9, Myo5b, Myo9b, Naaa, Nanog, Nectin1, Npcd, Npy2r, Nt5e,
Ntm, Ntn1, Nup54, Obsl1, Ogdhl, Ogfrl1, Ophn1, Paics, Pakap, Palld, Pard6g, Pcdhb18, Pcdhga1, Pcdhga10, Pcdhgb6, Pde3b, Pdlim5, Pitpnm3, Plin4, Plxdc1, Pogk, Polr2b, Pou2af3, Pou4f1, Prkd1,
Procr, Ptk2b, Ptprm, Rap1gap, Rasl12, Rb1cc1, Rbmyf2, Rbmyf9, Rest, Ripk3, Rnf113a2, Zfp36, Rnf43, RP23-145I16.3, S100a16, Scarb2, Scn2a, Sdsl, Sema4f, Sema5a, Sema6d, Septin11, Sfmbt2, Sh3tc1, Shroom3,
Sirpa, Slc41a2, Slc45a4, Slc9a6, Slit2, Smad6, Snta1, Sorbs1, Sowahb, Sox11, Sox13, Sox8, Srd5a3, Srgap1, Srgap3, Ssh3, St6galnac2, St6galnac3, Styx, Susd4, Syt11, Syt14, Syt17, Sytl2, Tef,
Tfcp2l1, Tfpi, Tgm2, Tlr6, Tmem165, Tnc, Tnfsf15, Tram1l1, Trim67, Tsnax, Tspan8, Uba6, Uso1, Usp13, Ust, Utp3, Vasn, Vat1l, Xlr, Zdhhc14, Zeb2, Zfp747l1, Zfp781a, Zfpm1, Zic2

Set: Centriolar Satellites Cilium Ciliary GSE123017 1
Study: GSE123017
